# BRD-K05331696_-666_MCF7_6.0_h_10.0_um

Organism: Homo sapiens
Source: Harmonizome dataset LINCS L1000 CMAP Signatures of Differentially Expressed Genes for Small Molecules
Set type: small molecule perturbation
Association: gene-small molecule associations by differential expression of gene following small molecule perturbation
Measurement: gene expression by L1000 assay

Increased expression (75):
- 1060P11.3
- ABCB6 (ATP binding cassette subfamily B member 6 (LAN blood group))
- ABHD4 (abhydrolase domain containing 4, N-acyl phospholipase B)
- ADM (adrenomedullin)
- AKR1C1 (aldo-keto reductase family 1 member C1)
- AKR1C2 (aldo-keto reductase family 1 member C2)
- AMOTL2 (angiomotin like 2)
- APOBEC3A (apolipoprotein B mRNA editing enzyme catalytic subunit 3A)
- AREG (amphiregulin)
- ASNS (asparagine synthetase (glutamine-hydrolyzing))
- ATP11B (ATPase phospholipid transporting 11B (putative))
- ATP2B1 (ATPase plasma membrane Ca2+ transporting 1)
- CALR (calreticulin)
- CBR3 (carbonyl reductase 3)
- CHAC1 (ChaC glutathione specific gamma-glutamylcyclotransferase 1)
- CTTN (cortactin)
- CYP1A1 (cytochrome P450 family 1 subfamily A member 1)
- CYP1B1 (cytochrome P450 family 1 subfamily B member 1)
- DDIT3 (DNA damage inducible transcript 3)
- DDIT4 (DNA damage inducible transcript 4)
- DNAJB1 (DnaJ heat shock protein family (Hsp40) member B1)
- DUSP5 (dual specificity phosphatase 5)
- EPHX1 (epoxide hydrolase 1)
- EREG (epiregulin)
- ERP29 (endoplasmic reticulum protein 29)
- FOSL1 (FOS like 1, AP-1 transcription factor subunit)
- G6PD (glucose-6-phosphate dehydrogenase)
- GBP2 (guanylate binding protein 2)
- GCLM (glutamate-cysteine ligase modifier subunit)
- GPX2 (glutathione peroxidase 2)
- GREB1 (growth regulating estrogen receptor binding 1)
- H2BC12 (H2B clustered histone 12)
- HMOX1 (heme oxygenase 1)
- HSPA1A (heat shock protein family A (Hsp70) member 1A)
- HSPA6 (heat shock protein family A (Hsp70) member 6)
- HSPA8 (heat shock protein family A (Hsp70) member 8)
- IFRD1 (interferon related developmental regulator 1)
- IGFBP5 (insulin like growth factor binding protein 5)
- KCNJ15 (potassium inwardly rectifying channel subfamily J member 15)
- LDLR (low density lipoprotein receptor)
- LY6E (lymphocyte antigen 6 family member E)
- MAP1B (microtubule associated protein 1B)
- ME1 (malic enzyme 1)
- MMP12 (matrix metallopeptidase 12)
- MYC (MYC proto-oncogene, bHLH transcription factor)
- NQO1 (NAD(P)H quinone dehydrogenase 1)
- NQO2 (N-ribosyldihydronicotinamide:quinone dehydrogenase 2)
- PGD (phosphogluconate dehydrogenase)
- PHLDA1 (pleckstrin homology like domain family A member 1)
- PIR (pirin)
- PLAAT3 (phospholipase A and acyltransferase 3)
- PLAT (plasminogen activator, tissue type)
- RCAN1 (regulator of calcineurin 1)
- RIT1 (Ras like without CAAX 1)
- S100A2 (S100 calcium binding protein A2)
- S100A7 (S100 calcium binding protein A7)
- SELL (selectin L)
- SERPINH1 (serpin family H member 1)
- SFN (stratifin)
- SLC2A1 (solute carrier family 2 member 1)
- SLC48A1 (solute carrier family 48 member 1)
- SLC7A11 (solute carrier family 7 member 11)
- SLC7A8 (solute carrier family 7 member 8)
- SMARCA2 (SWI/SNF related BAF chromatin remodeling complex subunit ATPase 2)
- SPRR1A (small proline rich protein 1A)
- SPRR3 (small proline rich protein 3)
- TKT (transketolase)
- TNFAIP2 (TNF alpha induced protein 2)
- TOX3 (TOX high mobility group box family member 3)
- TREM1 (triggering receptor expressed on myeloid cells 1)
- TRIM16 (tripartite motif containing 16)
- TSKU (tsukushi, small leucine rich proteoglycan)
- TXNRD1 (thioredoxin reductase 1)
- WARS1 (tryptophanyl-tRNA synthetase 1)
- WNT5A (Wnt family member 5A)

Decreased expression (39):
- ANKRD36B (ankyrin repeat domain 36B)
- ARMCX1 (armadillo repeat containing X-linked 1)
- ATP5PD (ATP synthase peripheral stalk subunit d)
- C3 (complement C3)
- CCL20 (C-C motif chemokine ligand 20)
- CD44 (CD44 molecule (IN blood group))
- CDR2L (cerebellar degeneration related protein 2 like)
- CHRDL1 (chordin like 1)
- CXCL5 (C-X-C motif chemokine ligand 5)
- DEPTOR (DEP domain containing MTOR interacting protein)
- EFNA1 (ephrin A1)
- EPN2 (epsin 2)
- FHL1 (four and a half LIM domains 1)
- GATA2 (GATA binding protein 2)
- GNAS (GNAS complex locus)
- GRIA2 (glutamate ionotropic receptor AMPA type subunit 2)
- HPGD (15-hydroxyprostaglandin dehydrogenase)
- ID3 (inhibitor of DNA binding 3)
- IGHD (immunoglobulin heavy constant delta)
- IGHM (immunoglobulin heavy constant mu)
- IGKC (immunoglobulin kappa constant)
- INHBA (inhibin subunit beta A)
- LXN (latexin)
- ME2 (malic enzyme 2)
- MFAP5 (microfibril associated protein 5)
- MMP9 (matrix metallopeptidase 9)
- MT1E (metallothionein 1E)
- NUP85 (nucleoporin 85)
- OLFM4 (olfactomedin 4)
- PCNA (proliferating cell nuclear antigen)
- POSTN (periostin)
- PPP1R3C (protein phosphatase 1 regulatory subunit 3C)
- PTGER4 (prostaglandin E receptor 4)
- RGS1 (regulator of G protein signaling 1)
- RGS10 (regulator of G protein signaling 10)
- SELENBP1 (selenium binding protein 1)
- SLC39A8 (solute carrier family 39 member 8)
- SORL1 (sortilin related receptor 1)
- TGFB3 (transforming growth factor beta 3)
